# Hnrnpm-Regulated Splicing Dependencies Prostate GSE113782 1

Organism: Homo sapiens
Source: Enrichr library RNAseq Automatic GEO Signatures Human
Set type: genes differentially expressed between conditions of a GEO RNA-seq study

Up-regulated or higher (250):
ABCA1, AC090094.1, AC124312.1, AC136352.3, ACSS2, ADCY10, ADRA2C, AIDA, ALDOC, ANK3, ANKRD12, ANKRD61, ANXA9, AP1B1, APLP2, ARHGAP35, ARID4B, ARPC3, ATP6V1D, BAMBI, BANK1, BBS12, BBS4, BIRC3, BP-21201H5.1,
BSDC1, C1QTNF3-AMACR, C8orf33, CA12, CADM2, CCDC146, CDC34, CDH4, CDK8, CFAP70, CHPF2, CLDN4, CLIP1, CLTC, CMYA5, COPA, COX7C, CTSA, CX3CR1, CYLD, CYP39A1, DAPK3, DDX3Y, DEFB132, DENND1B,
DENND5B, DHCR7, DHX29, DIP2A, DIP2B, DIPK1A, DOK6, DSE, DUSP16, EIF3H, EIF4E2, ELP1, ENOX1, EOLA2, ERBIN, ERGIC2, ERO1A, ETV3, FAM13B, FAM50A, FAM8A1, FDFT1, FGFRL1, FKBP1A, FN1,
FNDC3B, FOSL2, FSBP, FUT9, GABRA3, GABRR2, GATA2, GPR158, GRAMD2A, GRN, GTF2B, GTF3C1, GUCY1B1, GUK1, GUSBP2, GUSBP9, GZF1, HES1, HEXA, HSD3B1, HSPA5, IDI1, IK, INPP4B, IP6K2,
ITPR1, ITPR2, JUNB, KDM1B, KLHL20, LAMA3, LAMP1, LHFPL2, LIMA1, LIMS1, LNX2, LPCAT3, LRBA, LRRC39, LUM, LYG1, MAGEA12, MALT1, MAP2K1, MAP3K5, MED15, MEF2C, METTL8, MID2, MKRN3,
MLX, MMP10, MMP7, MTHFD1P1, MTHFR, MXD1, MYBPC1, NAA35, NEDD9, NEK1, NEU1, NFRKB, NLRP2, NSF, OFD1, ORMDL3, PALS1, PCYOX1, PCYT1A, PDRG1, PGLYRP2, PKM, PLXNB3, PNPLA8, POLK,
POLR1D, POTEF, POU2AF3, PPARG, PPFIA2, PPL, PPM1AP1, PPP1R1B, PPP2R1B, PPP2R2A, PPP2R5A, PRH2, PRKAB2, PROS1, PSAP, PSMF1, RAB6C-AS1, RABL6, RALB, RANBP2, RB1CC1, RBM4, REEP3, RET, REXO2,
RGP1, RGS4, RHOB, RLF, RNASET2, RNF11, RNF40, RP11-1084J3.1, RP11-1280N14.3, RP11-144O23.8, RP11-32B5.1, RP11-73M18.2, RP11-98J23.2, RSPRY1, RXFP3, RYK, SALL4, SCART1, SCD, SCPEP1, SDC4, SDCBP2, SDE2, SEC23A, SEC24C,
SECISBP2L, SLC16A3, SLC2A12, SLC2A6, SLC37A1, SLC45A2, SLC4A4, SLC6A19, SNRNP200, SPECC1L, SPON2, SPRYD4, SRP14, ST3GAL4, STBD1, STK38, SUPT5H, SYTL2, TAX1BP1, TBKBP1, TMCO4, TMED7-TICAM2, TMEM135, TMEM14B, TMEM181,
TMEM41B, TMEM62, TMEM63B, TMPRSS2, TOB1, TSC22D1, TTC39A, TULP3, UBAP2L, UBQLN1, UFL1, USP28, USP33, USP43, USP54, VEGFA, VIRMA, WDR47, WDR77, YPEL2, ZC3H12A, ZFYVE9, ZIC2, ZNF548, ZNG1C

Down-regulated or lower (250):
ABHD14B, ACVR2B, ADO, AIFM2, AK4, AL589743.1, ANGEL1, ANGEL2, ANKS6, AP3B1, APH1B, APOBEC3B, ARHGAP19, ASS1P12, ATF4, ATP6AP1L, BBS9, BCAT1, BOD1, BPNT2, BRCA1, BRCA2, BTN3A3, C21orf58, C4orf46,
C5, CBR4, CCM2, CDC14A, CDC14B, CDC42EP3, CDC6, CDH26, CDK5RAP2, CENPF, CENPM, CENPU, CEP41, CHTF18, CKS1B, COL7A1, DCAF16, DCUN1D4, DDX11, DESI2, DPY19L1, DSEL, DTL, E2F7, E2F8,
EDEM1, EIF2AK4, EIF4G3, ELAVL2, ERICH1, ERLIN1, EXOC4, EZH2, FAAH2, FAM107B, FAM81A, FARS2, FBF1, FHDC1, FKBP11, FLRT1, FRMPD2, GARS1, GCFC2, GGCT, GLB1L2, GLCE, GLDC, GMPR2, GPHRB,
GPR161, GPT2, GTF2A1, H1-4, H2AC11, H2AC13, H2AC16, H2AC17, H2AC20, H2AC21, H2AC7, H2AC8, H2AZ2, H2BC15, H2BC17, H2BC18, H2BC4, H2BC5, H2BC7, H2BC8, H3C1, H3C10, H3C14, H3C15, H3C2,
H4C1, H4C11, H4C14, H4C5, HMGB1P1, HMGB3, HMGN2, HNRNPM, HSF2, IGFBP5, IMPA2, INHBE, IQGAP3, ITGB5, JAKMIP1, KIF24, KIF27, KIF4A, LL22NC03-80A10.6, LONP1, LPAR3, LRATD2, LRRC49, MAP2K6, MBP,
MCCC2, MECR, MRE11, MTA1, MTAP, MTHFD1L, MTHFD2, MXD3, MYB, NAT10, NEDD1, NEIL3, NISCH, NME1-NME2, NR2C2, NR2F2, NRDE2, NREP, NRXN1, NUCKS1, NUDCD3, NUP210, NUP93, OAS3, OGDHL,
OTUD3, PAPSS1, PDE3B, PDE7A, PEG10, PEG3, PHF7, PHKA1, PKD1P6, PLA1A, PMAIP1, PMS1, POLE4, POLR1F, PPARGC1A, PPM1M, PRIM1, PRIMPOL, PSIP1, PTPRU, R3HCC1L, RAB12, RAB28P5, RAB40A, RASSF3,
RCN1, RDM1, RFLNB, RNF152, RNF157, RP1-34B20.21, RP11-22B23.1, RP11-96C23.11, RPA3, RPL32P29, RPS6KA2, SAE1, SAPCD2, SCLY, SELENOF, SEPTIN10, SGO2, SLC16A14, SLC19A1, SLC22A3, SLC31A1, SLFN5, SMC6, SMCO4, SOX4,
SPIN4, SPTLC1, STAG1, STAG3L4, STC2, STK17B, STMN1, STX2, STXBP6, SYT13, TCF19, TEX264, THRB, TM9SF4, TMEM170B, TMSB15A, TMTC4, TMX4, TOP2A, TRAPPC10, TRIM2, TSEN15, TUBE1, TXLNGY, TYW3,
UBE2C, UBE2E2, UBLCP1, UGT2B4, USP18, USP40, VANGL1, VN1R1, WDR35, ZC2HC1A, ZDHHC11, ZFP90, ZGRF1, ZNF143, ZNF202, ZNF250, ZNF300, ZNF33B, ZNF362, ZNF462, ZNF714, ZNF732, ZNF736, ZNF85, ZXDB

Study: GSE113782
